Organism: Homo sapiens
Source: Harmonizome dataset CM4AI KOLF21J CRISPRi Gene Perturbation Atlas
Set type: gene perturbation
Association: gene-gene perturbation associations by differential expression of gene A following perturbation of gene B
Measurement: gene expression by RNA-seq

Increased expression (206):
AMBP, TMEM82, OSBPL7, F5, RCSD1, SP100, BARX1, ALDH3B2, MEOX1, ZNF816, IFIT2, KIAA0825, KCNQ4, ADCY4, CSP2, BTLA, IFT70B, RBM46, MATCAP2, HMGB4, SYTL3, PBOV1, GPR20, HORMAD2, SERPINE1,
AZGP1, GABRA2, RSPO3, RUNDC3B, TMEM229A, NME8, SLC25A45, OR10A2, DRICH1, TMEM151A, REN, ADGB, SHE, IDUA, BRICD5, B3GNT3, SULT6B1, CPLX1, CPLX3, AIPL1, NUDT18, CX3CR1, MAGED4, UBE2U, TRPV5,
PGBD2, ARSI, GNAT2, RPL3L, CD164L2, CBY3, NMUR1, LOC114841035, TMEM40, REP15, ROPN1, WNT9B, PTH, SLC6A2, C1QTNF1, C1QL3, TMPRSS6, MYH3, OPRM1, NOTCH2NLB, CPHXL, TEX46, NFILZ, C1QTNF12, MARCHF10,
GNGT2, ELFN2, CATSPERD, SCN10A, EGFLAM, FGF23, CPHXL2, GPR55, ADGRE3, ACTG2, CX3CL1, GFRA3, ZACN, STKLD1, ZNF285, GAS6, CD48, TNFRSF14, FPR3, NDRG1, SIX3, HRH4, LAPTM5, PKP1, CH25H,
PLET1, NIPAL4, KCNF1, SPATA3, CDH10, IRGM, RANBP3L, DRD3, PCDHGA8, CALHM3, WFDC1, MECOM, ERICH4, OXGR1, EDN2, ZNF541, TSLP, PKHD1L1, GCOM1, CAMK2A, TMEM139, MUC17, ATP10B, TMPPE, MOG,
MOS, SLC25A37, ETV3L, TTC22, TMEM255A, STRC, PRH2, RBM24, MUC19, RGCC, FBXO40, C20orf144, PRPH, SAMD5, PTPN22, SPEF1, CD200R1, GJC2, GAGE10, ZNF132, OR14A16, CHAD, R3HDML, SNTN, TSKS,
NWD1, MFAP5, RDH16, SOX30, ADGRV1, DNAH8, ANGPTL5, ACAN, CYP3A43, TGM6, ADAM20, MT1M, GH2, TCN1, EMCN, SLC10A6, STAB1, ADIRF, APOB, POU3F3, APOF, CCDC159, SOST, SPDEF, ARID5B,
U2AF1L4, CMYA5, ABCD4, CLTC, CDPF1, ALDH1A1, C3orf49, ZNF792, ZDHHC3, FZD4, SLMAP, ALDH2, KTN1, MAN1A2, FGFR2, MRPL45, PCP4L1, KISS1R, ADAM33, BMP4, UBR3, ADGRL4, ESYT2, MROH9, PDE7A,
PROSER3, MAPK8, TMEM234, SYNPO2, UBA6, UQCC4

Decreased expression (123):
- BEST4 (bestrophin 4)
- PCDHA9 (protocadherin alpha 9)
- CBLN1 (cerebellin 1 precursor)
- FAM124B (family with sequence similarity 124 member B)
- CCL28 (C-C motif chemokine ligand 28)
- PCDHA4 (protocadherin alpha 4)
- MAPK8IP2 (mitogen-activated protein kinase 8 interacting protein 2)
- BTBD17 (BTB domain containing 17)
- KCNK10 (potassium two pore domain channel subfamily K member 10)
- HYKK (hydroxylysine kinase)
- SOX9 (SRY-box transcription factor 9)
- PNMA6A (PNMA family member 6A)
- NOXO1 (NADPH oxidase organizer 1)
- HES3 (hes family bHLH transcription factor 3)
- MDH2 (malate dehydrogenase 2)
- SERTM1 (serine rich and transmembrane domain containing 1)
- LDHC (lactate dehydrogenase C)
- PTCHD4 (patched domain containing 4)
- EVL (Enah/Vasp-like)
- TGFB3 (transforming growth factor beta 3)
- SMPDL3A (sphingomyelin phosphodiesterase acid like 3A)
- TRPC3 (transient receptor potential cation channel subfamily C member 3)
- ADAM29 (ADAM metallopeptidase domain 29)
- DNAI2 (dynein axonemal intermediate chain 2)
- SLC4A10 (solute carrier family 4 member 10)
- LOC124906010 (uncharacterized LOC124906010)
- DYNLT2 (dynein light chain Tctex-type 2)
- EPOP (elongin BC and polycomb repressive complex 2 associated protein)
- OTOF (otoferlin)
- TNFRSF11B (TNF receptor superfamily member 11b)
- SAPCD1 (suppressor APC domain containing 1)
- POM121L2 (POM121 transmembrane nucleoporin like 2)
- GIPR (gastric inhibitory polypeptide receptor)
- APOBEC3D (apolipoprotein B mRNA editing enzyme catalytic subunit 3D)
- LAMA3 (laminin subunit alpha 3)
- SLC22A8 (solute carrier family 22 member 8)
- PGLYRP1 (peptidoglycan recognition protein 1)
- PPME1 (protein phosphatase methylesterase 1)
- CDS2 (CDP-diacylglycerol synthase 2)
- NR1I2 (nuclear receptor subfamily 1 group I member 2)
- PRB3 (proline rich protein BstNI subfamily 3)
- SEMA3C (semaphorin 3C)
- KIF1C-AS1 (KIF1C antisense RNA 1)
- C22orf23 (chromosome 22 open reading frame 23)
- SULT2B1 (sulfotransferase family 2B member 1)
- CNRIP1 (cannabinoid receptor interacting protein 1)
- MGAT5B (alpha-1,6-mannosylglycoprotein 6-beta-N-acetylglucosaminyltransferase B)
- NUTM2E (NUT family member 2E)
- ZCCHC18 (zinc finger CCHC-type containing 18)
- ACSM3 (acyl-CoA synthetase medium chain family member 3)
- PSMG2 (proteasome assembly chaperone 2)
- ROR2 (ROR family WNT receptor 2)
- RBM25 (RNA binding motif protein 25)
- ECE2 (endothelin converting enzyme 2)
- SORBS3 (sorbin and SH3 domain containing 3)
- P2RX7 (purinergic receptor P2X 7)
- TICAM1 (TIR domain containing adaptor molecule 1)
- ZNF784 (zinc finger protein 784)
- DRC1 (dynein regulatory complex subunit 1)
- GPATCH2 (G-patch domain containing 2)
- NR1D1 (nuclear receptor subfamily 1 group D member 1)
- NDUFAF7 (NADH:ubiquinone oxidoreductase complex assembly factor 7)
- DGAT2 (diacylglycerol O-acyltransferase 2)
- NRIP2 (nuclear receptor interacting protein 2)
- PLPP5 (phospholipid phosphatase 5)
- SPMIP5 (sperm microtubule inner protein 5)
- TAFA4 (TAFA chemokine like family member 4)
- GTF2I (general transcription factor IIi)
- TMEM170A (transmembrane protein 170A)
- MRPL57 (mitochondrial ribosomal protein L57)
- SPATA13 (spermatogenesis associated 13)
- NCAPH2 (non-SMC condensin II complex subunit H2)
- UXS1 (UDP-glucuronate decarboxylase 1)
- MMS22L (MMS22 like, DNA repair protein)
- C2orf81 (chromosome 2 open reading frame 81)
- SMYD5 (SMYD family member 5)
- NRF1 (nuclear respiratory factor 1)
- KRABD3 (KRAB domain containing 3)
- CEBPD (CCAAT enhancer binding protein delta)
- TCF20 (transcription factor 20)
- NOC3L (NOC3 like DNA replication regulator)
- SOX4 (SRY-box transcription factor 4)
- ESPL1 (extra spindle pole bodies like 1, separase)
- OBSL1 (obscurin like cytoskeletal adaptor 1)
- DEDD2 (death effector domain containing 2)
- GPR108 (G protein-coupled receptor 108)
- KIF20A (kinesin family member 20A)
- ADNP2 (ADNP homeobox 2)
- ATG9A (autophagy related 9A)
- MED10 (mediator complex subunit 10)
- ESRP2 (epithelial splicing regulatory protein 2)
- LRATD2 (LRAT domain containing 2)
- RPL27 (ribosomal protein L27)
- ZCCHC10 (zinc finger CCHC-type containing 10)
- PDS5B (PDS5 cohesin associated factor B)
- ADIPOR1 (adiponectin receptor 1)
- C9orf153 (chromosome 9 open reading frame 153)
- SAMD10 (sterile alpha motif domain containing 10)
- DORIP1 (dopamine receptor interacting protein 1)
- LRRC45 (leucine rich repeat containing 45)
- DUSP2 (dual specificity phosphatase 2)
- HSD17B7 (hydroxysteroid 17-beta dehydrogenase 7)
- USP10 (ubiquitin specific peptidase 10)
- DUT (deoxyuridine triphosphatase)
- YAP1 (Yes1 associated transcriptional regulator)
- BCAP31 (B cell receptor associated protein 31)
- PSKH1 (protein serine kinase H1)
- RELL1 (RELT like 1)
- DNTTIP1 (deoxynucleotidyltransferase terminal interacting protein 1)
- COQ10A (coenzyme Q10A)
- PLSCR1 (phospholipid scramblase 1)
- BAZ1A (bromodomain adjacent to zinc finger domain 1A)
- RFX5 (regulatory factor X5)
- SMOX (spermine oxidase)
- MAMDC2 (MAM domain containing 2)
- CDC42SE1 (CDC42 small effector 1)
- CDC25A (cell division cycle 25A)
- BMP7 (bone morphogenetic protein 7)
- LOC102723564 (E3 ubiquitin-protein ligase HERC2-like)
- C17orf58 (chromosome 17 open reading frame 58)
- NCOA1 (nuclear receptor coactivator 1)
- RPL22L1 (ribosomal protein L22 like 1)
- MUS81 (MUS81 structure-specific endonuclease subunit)

Gene list: CEP76
centrosomal protein 76kDa. This gene encodes a centrosomal protein which regulates centriole amplification by limiting centriole duplication to once per cell cycle. Alternative splicing results in multiple transcript variants. [provided by RefSeq, Dec 2012] (NCBI Entrez Gene Database, 79959)
